# RAN-07

Organism: Homo sapiens
Source: Enrichr library LINCS L1000 Chem Pert Consensus Sigs
Set type: genes differentially expressed after treatment with a drug or compound
Resource: https://maayanlab.cloud/sigcom-lincs/#/Download

Up-regulated or higher (250):
MYL2, CCL4, FLNC, KRT18, BEX3, KRT13, TNNT1, COLEC11, PRIM1, KCNAB1, MBP, CSRP2, IGFBP2, AXL, DKK1, CDKN2C, SELENOW, DNTTIP2, SLC17A3, SLIRP, PLGRKT, DNAJB6, IGF1, S100A14, MMP19,
PBLD, QSOX1, TTN, RRS1, TLR3, PYCR1, SYT1, TSPAN6, SAMD4A, PHLDA1, TUBB2B, BEX4, CASQ2, ID1, SKP2, FOSL2, RNASET2, MNAT1, ADIRF, LDB2, DLK1, NR1H2, SCGB2A1, ACTA1, KCNJ16,
RGCC, BASP1, COXFA4L2, DES, STC1, TRIB2, SPAG16, PLCB3, EGLN3, STAR, MUC16, BBOF1, MB, DEFB1, ZNF423, MFAP4, PAN2, IFI27, SLC22A4, GALC, LAMA5, TSPAN12, IDO1, ALDH1A1, HS3ST1,
CIRBP, CLEC11A, KHK, RNF167, CCNF, GID8, NETO2, NKG7, CFD, TNNC1, EMX2, LDB3, GJA1, ARHGAP29, RHOBTB1, TCF21, ALOX5, ASPA, RRAGD, GBP1, OLFM4, GATM, PNMA1, MYL1, PLIN2,
OXA1L, NCAM1, HTR2B, GJA4, DDAH1, ICAM2, TSPAN8, EDNRA, RAMP1, F2RL1, TIMM17B, SMURF2, NUP107, KLHL41, LDLRAD4, PNMA8A, CLDN10, SLCO4C1, ARMCX2, FXYD1, MTERF3, CA12, SMPX, OLFML3, AP2M1,
SLN, ZBTB18, SAMSN1, MYCL, CKM, PBX1, ADO, MEIS1, LRRC17, SPRY2, TNFRSF1B, MDK, HSPA2, ISL1, MYOM1, MXRA7, CYP2J2, TCIM, KRT19, IFI44, ARHGEF40, RFC4, SNAPC1, NFIB, MID1,
PCOLCE2, SLC35E3, IFI44L, RRAD, PODXL, CNN3, CDH5, HBB, TMEM176A, MGAM, RGS4, MLF1, BAG2, MRPL52, AKR7A2, PLK2, MAGEA6, CSRP3, ANK2, TMEM38B, PPP1R3C, OPHN1, ID3, PEG3, FXYD3,
SMAD1, TBX3, KANK2, WT1, RBP1, MRPS16, PXMP2, RGS5, SORL1, COL14A1, MYL4, BIRC3, CYP4B1, ALDH6A1, ECM2, ABCD3, BEX1, TCEAL9, APOLD1, AREG, EIF5A, RNF144A, TCEAL1, SLC6A3, EDNRB,
SALL2, CXCL10, AGT, ACTC1, FABP5, PABPC4, TIMM9, CST7, WFDC2, ADD3, ADH5, MYL6B, PATZ1, REG1A, TUBB2A, AOX1, IGF2BP3, MYL3, AKAP7, SMAD3, PLN, LAPTM5, MATN2, PLAC8, POLE2,
SST, CKB, MAGEA3, TACSTD2, PRKAR2B, GSTA1, NAP1L3, RPIA, HSPB8, PNMA2, PDK4, NPY1R, ENPEP, ZNF22, G0S2, FAM107A, ENO3, PTN, MT1G, TNNC2, MT1H, TSPYL5, KIF5C, PID1, CRELD2

Down-regulated or lower (245):
PYGB, GRIA2, IER5, ITPR3, FNDC3B, GADD45B, PRKAR1A, RAD23B, KLK5, CXCL13, NOTCH2NLA, DTX4, COL4A6, CNPY3, UBXN4, PRG2, UBR5, CD99, FZD6, ATP6V0E1, HSP90B1, DENND1B, IGSF3, RSRC2, PHF11,
DSP, RAB1A, ATP6V1A, YME1L1, RABEP2, CA2, SEMA3C, HBP1, LUM, GPC4, KRT23, DPP4, PHLDA2, TRIM26, FMO5, COL4A5, CBX1, ATAD2, AUH, COL9A3, POSTN, MBD2, CST6, CYFIP1, CCNE2,
GABRE, UBL3, FOXC1, UBE2A, LRRC15, CLSTN1, LTBP2, TES, PSMD10, LASP1, CCDC86, CGA, MBTPS1, MED13, CLTC, JAK1, SPINK1, AHNAK, G6PD, GPATCH8, IPO13, WIPF1, ATP6V1B2, ITPR2, CAV2,
LSS, ATP6V0C, CD44, AKR1C2, TXNL4B, MAP1LC3B, MED17, ACSL1, NDNF, PAM, SERINC1, TNC, CXADR, CYP1B1, ITGAV, MYOF, PHKA1, VAMP1, AMMECR1, CTBP2, GPRC5A, ARID4B, TMPRSS2, GRB14, CHI3L1,
TPM4, RPL10, NQO1, CD59, AKAP9, CUL3, EIF3A, COL11A1, P2RX5, RFX5, DHRS9, EDRF1, CD37, ENPP2, ATP10D, SH3BGRL, DEPTOR, HACD2, EFR3A, RAP2C, WDR1, ANKRD10, KRT81, TMEM255A, ALDH1A3,
MAP7, CLDN8, CTSA, ZNF750, REEP5, PSMB3, VAMP7, CD55, KYNU, MYO1D, PRKCD, SLC6A14, TIMP3, PI4KA, GOLGA8A, CALML5, RPS6KB1, TBC1D9, PRKRIP1, THOC2, ELOVL4, RETREG3, PSAT1, KLK6, ZDHHC6,
CCL19, SLIT2, IFRD1, USP7, LAMB3, KTN1, STAP1, NEDD9, ATP9A, CTNNA1, BTN2A1, PHIP, SOS1, ATP1A1, ACSL3, PRPF3, CDKN1A, ATP6AP1, MYO5A, DHX32, ACOT13, UBE3C, CAB39, AZGP1, BCLAF1,
SQLE, TPD52, MET, BID, CRLF1, PPP2R5A, SCGB2A2, SLC39A6, COMP, PDCD6IP, CDSN, HSPA8, KCTD9, SLC12A2, CTSH, PUF60, CAPN2, MDFIC, CD164, PMP22, RAD21, CAST, MAN2A1, BCAP31, PPP4R3A,
S100A7, S100A10, SLC27A3, IARS2, PIEZO1, TENT5A, SRC, TNFRSF21, PPL, NOTCH2, MALL, PERP, QPCT, COL5A2, STAT3, GANAB, ZBTB11, DMTF1, AKR1C1, PAX5, TOX3, MTUS1, ACACA, CSTB, HERPUD1,
DHCR24, SPOCK2, PPFIA1, RSRP1, ME1, GAB2, STIP1, NDRG1, CKS2, TRIP12, BTG3, MUC1, RBM5, LHFPL2, DBI, ZNF263, CITED1, PAFAH1B1, INSIG1, CDK6
